CRCGN009_HEPG2_24H:N08
Homo sapiens, Harmonizome dataset Carcinogenome Chemical Perturbation Carcinogenicity Signatures

o-nitrotoluene 20.2 um perturbation at 24 h in HEPG2 (Carcinogenome)

Set type: small molecule perturbation
Association: gene-small molecule perturbation associations by differential expression of gene following small molecule perturbation
Measurement: gene expression by L1000 assay

Increased expression (16):
- MAP7 (microtubule associated protein 7)
- RPL39L (ribosomal protein L39 like)
- MNAT1 (MNAT1 component of CDK activating kinase)
- BZW2 (basic leucine zipper and W2 domains 2)
- CHMP6 (charged multivesicular body protein 6)
- PPARG (peroxisome proliferator activated receptor gamma)
- NUDT9 (nudix hydrolase 9)
- UBQLN2 (ubiquilin 2)
- HLA-DMA (major histocompatibility complex, class II, DM alpha)
- CCL2 (C-C motif chemokine ligand 2)
- NOL3 (nucleolar protein 3)
- CGRRF1 (cell growth regulator with ring finger domain 1)
- FZD7 (frizzled class receptor 7)
- ACTR6 (actin related protein 6)
- GATA3 (GATA binding protein 3)
- RXYLT1 (ribitol xylosyltransferase 1)

Decreased expression (18):
OXA1L CCNB2 NUP85 EGF CSK IARS2 EIF5 ST6GALNAC2 YME1L1 PCNA TRAP1 NRIP1 BDKRB1 RFC2 TM9SF3 FBXL12 GNAS ZNF586
